Silenced gene: NAGK
Species: Homo sapiens
Database: CM4AI KOLF21J CRISPRi Gene Perturbation Atlas, Harmonizome

Up-regulated genes (258):
PRDM6 PLPPR4 FAP FKBP1C LRRC74B BARX1 ADM ATP5MGL GDE1 CASQ1 RBM7 CEBPB TERB2 PROB1 C11orf86 LMNTD1 ADH1A ISL1 DCAF4L1 ATP5ME PTGDR TMPRSS12 COL8A1 PLAAT4 TEX15
NXF2 ALPK2 FAM237A CARD6 KAZALD1 CDH17 RHOXF2 SRSF9 SLC9A3 RAPGEF2 GPR35 MYH1 TBX20 B3GALT4 SH2B3 DLG4 BHLHE40 POLR2K FANCD2 SPINK13 RPE65 SLC7A14 CCR3 MPC1 PTK6
ARHGAP15 CLEC4G ILK TMEM235 POMC GDF9 KCNA2 ZNF629 PCDHA7 SAP30L LONRF3 DEPP1 AQP7 PAQR6 BLNK RC3H2 ZNF593 ATP5F1C MTNR1B PF4V1 AMDHD1 APBB1IP ENPP6 SLC26A1 IL1R2
ACOT12 HES5 EVPLL CRYGB MYO1G GOLGA8R CAPNS1 TAS2R42 CLDN23 CLEC10A MOS MAML3 PUS7 PDZD4 PDCD1 FZD1 CD86 EPHA3 DDX5 OR52P1 CBLIF TPPP3 CALM3 MAP3K7CL ACKR2
SLC35D4 RIIAD1 TOMM20L KIF4B NUBP2 FAM216B PRPH PVRIG OR7D2 GBA3 TBC1D21 CFAP97D1 CORO6 MYBPHL HSDL1 CD6 SERTM2 CCDC42 RBMS1 TMPRSS11E CEACAM20 TENT2 NXPH3 LOX ST18
SLC5A7 MYH6 FAM120B P2RY8 DNAJB13 CYP3A43 C2CD4B CDKN2B SLC47A2 TSEN15 PCDHB10 RBP3 CNTN6 NMUR1 EPHA5 CERKL ARHGEF35 SLC39A12 HELT PCDHGA9 ACE2 LRCOL1 RASAL3 CERS1 CHCHD7
ANO3 HAO2 PATE1 SNTN RPS3 CD3E RLIG1 DRC7 CYP2A6 OLIG3 CEMP1 CLCA1 SYNGR4 TBATA CHRND PNMA6F BTBD16 GNAT1 ECHDC3 PBX4 DNASE2B ZMYND15 SPEF1 IFNK HLA-DPB1
MC5R DSG3 PAX6 CCL17 SLC45A4 DMRTC1B C9orf43 CD80 SLC38A5 CHD3 ELAVL4 LOC124903372 EFNA4 OXT CELF6 FLRT3 BRME1 PIH1D2 HERC1 PARN MPPE1 CHADL PLIN1 PRSS54 ALOX15
SLCO1C1 AMN UMOD CA4 TBC1D10C H3-5 TSPAN1 AK1 ATP10D CPD EREG IL27 SPATA46 TNFSF9 SCIN SHBG TAS2R10 CYP2F1 TUBA3D PASD1 BHLHA9 PCDHB14 THBD CARD9 SCN3A
KLHDC7B C1R PUM1 TMEM39A DYTN PABPC1L2A RHEX DNA2 PDE6C FZD9 CFAP97D2 GNRH2 GALNT12 GAGE10 MSX1 KCNK3 VCX2 GCSAM SCEL ALG13 SLC35G5 GJD2 CCL27 CIMIP2C LMNA
SPMIP8 DUSP22 NUTM2D RPS9 ERVV-2 ARHGDIB AFF4 TACSTD2
